Organism: Homo sapiens
Source: Harmonizome dataset Tahoe Therapeutics Tahoe 100M Perturbation Atlas
Set type: drug perturbation
Association: gene-drug perturbation associations by differential expression of gene following drug perturbation
Measurement: gene expression by RNA-seq

Increased expression (100):
- BACE2 (beta-secretase 2)
- ARIH1 (ariadne RBR E3 ubiquitin protein ligase 1)
- GAPDH (glyceraldehyde-3-phosphate dehydrogenase)
- MUC16 (mucin 16, cell surface associated)
- MYO1E (myosin IE)
- TJP1 (tight junction protein 1)
- KRT17 (keratin 17)
- TPT1 (tumor protein, translationally-controlled 1)
- NDRG1 (N-myc downstream regulated 1)
- RSAD2 (radical S-adenosyl methionine domain containing 2)
- LIMCH1 (LIM and calponin homology domains 1)
- ITGA2 (integrin subunit alpha 2)
- DSCAM (DS cell adhesion molecule)
- MT2A (metallothionein 2A)
- IGF1R (insulin like growth factor 1 receptor)
- GBE1 (1,4-alpha-glucan branching enzyme 1)
- IGF2 (insulin like growth factor 2)
- MXD1 (MAX dimerization protein 1)
- AKAP13 (A-kinase anchoring protein 13)
- EZR (ezrin)
- IFIH1 (interferon induced with helicase C domain 1)
- CD55 (CD55 molecule (Cromer blood group))
- ATP2C2 (ATPase secretory pathway Ca2+ transporting 2)
- MYOF (myoferlin)
- SVIL (supervillin)
- B2M (beta-2-microglobulin)
- ESYT2 (extended synaptotagmin 2)
- ZSWIM6 (zinc finger SWIM-type containing 6)
- RPL37A (ribosomal protein L37a)
- CEACAM5 (CEA cell adhesion molecule 5)
- PLOD2 (procollagen-lysine,2-oxoglutarate 5-dioxygenase 2)
- UBC (ubiquitin C)
- ERC2 (ELKS/RAB6-interacting/CAST family member 2)
- SMOC1 (SPARC related modular calcium binding 1)
- HSP90AA1 (heat shock protein 90 alpha family class A member 1)
- PUM2 (pumilio RNA binding family member 2)
- CEMIP (cell migration inducing hyaluronidase 1)
- KYNU (kynureninase)
- LPP (LIM domain containing preferred translocation partner in lipoma)
- HOOK2 (hook microtubule tethering protein 2)
- VMP1 (vacuole membrane protein 1)
- FMNL2 (formin like 2)
- ABHD17C (abhydrolase domain containing 17C, depalmitoylase)
- ALCAM (activated leukocyte cell adhesion molecule)
- DIAPH1 (diaphanous related formin 1)
- DTNA (dystrobrevin alpha)
- PDE4D (phosphodiesterase 4D)
- KLF5 (KLF transcription factor 5)
- PPP1R15A (protein phosphatase 1 regulatory subunit 15A)
- MTUS1 (microtubule associated scaffold protein 1)
- RAB11FIP1 (RAB11 family interacting protein 1)
- DDX60 (DExD/H-box helicase 60)
- JARID2 (jumonji and AT-rich interaction domain containing 2)
- NEDD4L (NEDD4 like E3 ubiquitin protein ligase)
- FBXL13 (F-box and leucine rich repeat protein 13)
- DENND2C (DENN domain containing 2C)
- PTPRK (protein tyrosine phosphatase receptor type K)
- KDM7A (lysine demethylase 7A)
- ZNF292 (zinc finger protein 292)
- PARD3 (par-3 family cell polarity regulator)
- IGFBP3 (insulin like growth factor binding protein 3)
- EIF1 (eukaryotic translation initiation factor 1)
- KDM6A (lysine demethylase 6A)
- IFI44 (interferon induced protein 44)
- FHIP1A (FHF complex subunit HOOK interacting protein 1A)
- USP34 (ubiquitin specific peptidase 34)
- MBD5 (methyl-CpG binding domain protein 5)
- RACK1 (receptor for activated C kinase 1)
- TMSB10 (thymosin beta 10)
- SPTBN1 (spectrin beta, non-erythrocytic 1)
- EFNA5 (ephrin A5)
- HIVEP2 (HIVEP zinc finger 2)
- GRB10 (growth factor receptor bound protein 10)
- CHST15 (carbohydrate sulfotransferase 15)
- KTN1 (kinectin 1)
- ZNF638 (zinc finger protein 638)
- KDM2A (lysine demethylase 2A)
- FA2H (fatty acid 2-hydroxylase)
- SERPINA1 (serpin family A member 1)
- RPS20 (ribosomal protein S20)
- SQSTM1 (sequestosome 1)
- SYNE2 (spectrin repeat containing nuclear envelope protein 2)
- RPS24 (ribosomal protein S24)
- SMURF1 (SMAD specific E3 ubiquitin protein ligase 1)
- GNB1 (G protein subunit beta 1)
- PDLIM5 (PDZ and LIM domain 5)
- RBM15 (RNA binding motif protein 15)
- UBE2H (ubiquitin conjugating enzyme E2 H)
- CNKSR3 (CNKSR family member 3)
- ANKRD11 (ankyrin repeat domain 11)
- ISG15 (ISG15 ubiquitin like modifier)
- USP9X (ubiquitin specific peptidase 9 X-linked)
- CNOT2 (CCR4-NOT transcription complex subunit 2)
- FGD6 (FYVE, RhoGEF and PH domain containing 6)
- AKAP9 (A-kinase anchoring protein 9)
- ARPC2 (actin related protein 2/3 complex subunit 2)
- GMDS (GDP-mannose 4,6-dehydratase)
- ZNF207 (zinc finger protein 207)
- RAB5A (RAB5A, member RAS oncogene family)
- DENND1A (DENN domain containing 1A)

Decreased expression (100):
- SLTM (SAFB like transcription modulator)
- SGIP1 (SH3GL interacting endocytic adaptor 1)
- DPYD (dihydropyrimidine dehydrogenase)
- NALF1 (NALCN channel auxiliary factor 1)
- ADGRB3 (adhesion G protein-coupled receptor B3)
- EGFR (epidermal growth factor receptor)
- INHBA (inhibin subunit beta A)
- YWHAZ (tyrosine 3-monooxygenase/tryptophan 5-monooxygenase activation protein zeta)
- PHLDB2 (pleckstrin homology like domain family B member 2)
- RUNX1 (RUNX family transcription factor 1)
- CALD1 (caldesmon 1)
- GPC6 (glypican 6)
- HSP90B1 (heat shock protein 90 beta family member 1)
- TTC3 (tetratricopeptide repeat domain 3)
- CD44 (CD44 molecule (IN blood group))
- VIM (vimentin)
- NCOA3 (nuclear receptor coactivator 3)
- ANXA1 (annexin A1)
- SKIC3 (SKI3 subunit of superkiller complex)
- VCL (vinculin)
- RHOBTB3 (Rho related BTB domain containing 3)
- RFX7 (regulatory factor X7)
- ARCN1 (archain 1 coat protein complex I subunit delta)
- PABPC1 (poly(A) binding protein cytoplasmic 1)
- HIVEP3 (HIVEP zinc finger 3)
- RPRD1B (regulation of nuclear pre-mRNA domain containing 1B)
- UACA (uveal autoantigen with coiled-coil domains and ankyrin repeats)
- COL6A3 (collagen type VI alpha 3 chain)
- MEIS1 (Meis homeobox 1)
- CLTC (clathrin heavy chain)
- OSMR (oncostatin M receptor)
- SSBP2 (single stranded DNA binding protein 2)
- SCD (stearoyl-CoA desaturase)
- POTEF (POTE ankyrin domain family member F)
- CADM2 (cell adhesion molecule 2)
- MYO1B (myosin IB)
- ETNK1 (ethanolamine kinase 1)
- RTN4 (reticulon 4)
- LRP12 (LDL receptor related protein 12)
- LAMB1 (laminin subunit beta 1)
- RAB3GAP1 (RAB3 GTPase activating protein catalytic subunit 1)
- PKM (pyruvate kinase M1/2)
- SRP54 (signal recognition particle 54)
- PDS5B (PDS5 cohesin associated factor B)
- FAR1 (fatty acyl-CoA reductase 1)
- PLEKHA5 (pleckstrin homology domain containing A5)
- USP7 (ubiquitin specific peptidase 7)
- MARCHF6 (membrane associated ring-CH-type finger 6)
- ETS1 (ETS proto-oncogene 1, transcription factor)
- TAF1 (TATA-box binding protein associated factor 1)
- KMT2C (lysine methyltransferase 2C)
- LUC7L3 (LUC7 like 3 pre-mRNA splicing factor)
- TIMP3 (TIMP metallopeptidase inhibitor 3)
- MORF4L2 (mortality factor 4 like 2)
- RANBP2 (RAN binding protein 2)
- WSB1 (WD repeat and SOCS box containing 1)
- FRMD5 (FERM domain containing 5)
- SERPINE1 (serpin family E member 1)
- DENND5B (DENN domain containing 5B)
- RRBP1 (ribosome binding protein 1)
- CCDC6 (coiled-coil domain containing 6)
- HUWE1 (HECT, UBA and WWE domain containing E3 ubiquitin protein ligase 1)
- COPA (coat protein complex I subunit alpha)
- PCCA (propionyl-CoA carboxylase subunit alpha)
- ZBTB38 (zinc finger and BTB domain containing 38)
- ECPAS (Ecm29 proteasome adaptor and scaffold)
- RAD23B (RAD23 nucleotide excision repair protein B)
- CALR (calreticulin)
- BTG1 (BTG anti-proliferation factor 1)
- TPM4 (tropomyosin 4)
- ADAM17 (ADAM metallopeptidase domain 17)
- MSI2 (musashi RNA binding protein 2)
- SCAF11 (SR-related CTD associated factor 11)
- CSDE1 (cold shock domain containing E1)
- ATXN10 (ataxin 10)
- SRPK2 (SRSF protein kinase 2)
- SRGAP1 (SLIT-ROBO Rho GTPase activating protein 1)
- THSD4 (thrombospondin type 1 domain containing 4)
- FAM204A (family with sequence similarity 204 member A)
- MMAB (metabolism of cobalamin associated B)
- ANKRD28 (ankyrin repeat domain 28)
- MKLN1 (muskelin 1)
- ITGB1 (integrin subunit beta 1)
- PRAG1 (PEAK1 related, kinase-activating pseudokinase 1)
- SP100 (SP100 nuclear body protein)
- EHBP1 (EH domain binding protein 1)
- ANKIB1 (ankyrin repeat and IBR domain containing 1)
- UBR4 (ubiquitin protein ligase E3 component n-recognin 4)
- PRELID2 (PRELI domain containing 2)
- HBS1L (HBS1 like translational GTPase)
- KANSL1 (KAT8 regulatory NSL complex subunit 1)
- TRIO (trio Rho guanine nucleotide exchange factor)
- CHD1 (chromodomain helicase DNA binding protein 1)
- PPP2R5E (protein phosphatase 2 regulatory subunit B'epsilon)
- NHSL1 (NHS like 1)
- SMURF2 (SMAD specific E3 ubiquitin protein ligase 2)
- UBE2D3 (ubiquitin conjugating enzyme E2 D3)
- CLIP2 (CAP-Gly domain containing linker protein 2)
- FTL (ferritin light chain)
- TES (testin LIM domain protein)

Gene list: 9-ING-41_NCI-H2122
9-ING-41 perturbation in NCI-H2122 cell line (Tahoe Therapeutics)
